AC009005.2-ASO_G0267751_AD_02-DEGs
Homo sapiens, Enrichr library FANTOM6 lncRNA KD DEGs

Set type: genes differentially expressed after knockdown, knockout, mutation or overexpression of the named gene
Resource: https://fantom.gsc.riken.jp/6/

Down-regulated or lower (15):
- SLIT2 (slit guidance ligand 2)
- CEP43 (centrosomal protein 43)
- ETFDH (electron transfer flavoprotein dehydrogenase)
- RFFL (ring finger and FYVE like domain containing E3 ubiquitin protein ligase)
- ALG14 (ALG14 UDP-N-acetylglucosaminyltransferase subunit)
- CADM1 (cell adhesion molecule 1)
- RPUSD4 (RNA pseudouridine synthase D4)
- HERC2P9 (HERC2 pseudogene 9)
- TBC1D5 (TBC1 domain family member 5)
- GTF2B (general transcription factor IIB)
- TPM1 (tropomyosin 1)
- ECHDC2 (enoyl-CoA hydratase domain containing 2)
- ADSL (adenylosuccinate lyase)
- UTP4 (UTP4 small subunit processome component)
- FBXL4 (F-box and leucine rich repeat protein 4)
